Gene set: CPC017 A549 6H-homoharringtonine-10.0
Species: Homo sapiens
Database: Enrichr library LINCS L1000 Chem Pert
Set type: genes differentially expressed after treatment with a drug or compound
Resource: https://clue.io/

Up-regulated or higher (158):
ABCF2, ACKR4, ADAMTS7, ADCYAP1, ADRA2B, AKR1B1, ALDH4A1, ALDH7A1, ALOX5AP, ANGPTL2, ANKRD10, ANXA11, ANXA4, AQP1, ARG2, ARHGAP33, ARHGAP35, ARID5B, ART1, ASPA, ATAD3A, ATP11A, ATP1A1, ATP2B1, ATP2B3,
ATP5F1D, ATXN10, AURKA, BAIAP2, BAP1, BCKDK, BCLAF1, BTK, C11orf71, C1orf54, C6orf62, CA4, CACNG4, CACNG5, CALU, CAPN10, CARMIL1, CBX3, CCDC59, CCDC6, CCKBR, CCL25, CCND2, CCR9, CD44,
CDC20, CDC25C, CDK18, CEACAM1, CENPF, CEP104, CEP72, CERS4, CETN1, CHD7, CHD8, CLDN7, COPZ2, CPS1, CXCR4, CXCR5, CYB561, CYP4A11, CYTH1, DHRS7, DKK3, DSTN, ECH1, EGF, EGFR,
EHD2, EI24, EIF1AX, ELF5, EN1, EPB41L2, FAM149B1, FBXL12, FGF5, FGF6, FGFBP1, FRY, FZD3, G3BP1, GABRA4, GCFC2, GNAT1, GP2, GPC1, GPR107, GPR137, HCCS, HCFC2, HDAC6, HFE,
HNF4G, HOXA1, HTATSF1, IPO9, ITGA5, ITGA6, ITGB3BP, ITPR1, IVNS1ABP, JPT2, KCNK1, KIF20A, LAMB1, LAP3, LARP4, LGI1, LMCD1, LMO4, LOXL3, MPC2, NABP1, NOS3, NOX4, OXSR1, PAN2,
PHKB, PKP3, PNP, POLR1C, PRCP, PRG4, PRKAG2, PRKAR1A, PRKAR1B, PRKAR2A, PSMA2, PSMA7, PTPRF, PWP1, RAD50, REG1CP, RNF167, RPL28, SH3BP5, SLC35A1, SYK, TAF1A, TAF4, TARBP1, TAX1BP1,
TERF2IP, TLCD3A, TRIM13, UBQLN2, UTP14A, XBP1, XPNPEP1, XPO7

Down-regulated or lower (143):
ABCF3, ABHD2, ACAA1, ACTL7A, ADCK2, ADGRB2, ADO, ADRA1A, AGGF1, AKAP13, ALDH9A1, ALDOA, ALDOB, AMZ2, ANGEL2, ANKRD12, AOAH, AOPEP, APOE, APOL3, APOL5, ASB4, ASB8, ASPN, ASS1,
ATP5MG, B3GALT1, B4GALT7, BBLN, BDH1, BIN1, BLOC1S1, BMAL1, BNC2, CACFD1, CACNB2, CALR, CASP10, CASP7, CASQ2, CD81, CD8A, CDC42EP1, CDHR1, CDKN2AIP, CENPM, CENPN, CEP135, CETP, CHD3,
CHST3, CIZ1, CLEC1B, CLN3, CLTA, CLTCL1, CMTM6, CNPPD1, COL4A3, COPB2, CORO1A, CPA4, CRISP3, CRK, CRLF2, CROCC, CRTC3, CRY2, CRYBB1, CRYZ, CTNNA1, CTRB2, CUL3, CUL4B, DIMT1,
DKC1, DSP, EDNRB, EED, EEF1D, ELK4, ELP5, ENTPD2, EP300, EPS8L2, ERAL1, ERLIN1, FAM135A, FEV, FKBP1A, FRMPD4, FXYD7, FYN, G3BP2, GDI2, GFPT1, GRID2, GTPBP4, HEBP1, HEPH,
HLF, HLTF, HMGN5, HS6ST1, HSPH1, IGF2R, IGHM, IL17RC, IL21R, INF2, ITCH, JMJD7, KAZN, KDSR, KPNA6, LMF2, MACF1, MELK, NALF2, NGRN, OXCT1, PAK6, PAPPA2, PCCB, PIK3R4,
PPP2R5D, PTK2, PTK2B, RFX5, RPL39L, RRP8, SBSPON, SGF29, SLC35F6, SPINK2, SRC, STAT5B, TIMCC, TMEM258, TRIM2, USP14, VCAN, ZNF586
